Set: CPC008 HCC515 6H-ncgc00182371-01-10.0
Species: Homo sapiens
Database: Enrichr library LINCS L1000 Chem Pert
Set type: genes differentially expressed after treatment with a drug or compound
Resource: https://clue.io/

Up-regulated or higher (89):
- AASS (aminoadipate-semialdehyde synthase)
- ABI2 (abl interactor 2)
- ACSF2 (acyl-CoA synthetase family member 2)
- AKAP13 (A-kinase anchoring protein 13)
- ALDOB (aldolase, fructose-bisphosphate B)
- AMT (aminomethyltransferase)
- AMZ2 (archaelysin family metallopeptidase 2)
- AP1M2 (adaptor related protein complex 1 subunit mu 2)
- APEH (acylaminoacyl-peptide hydrolase)
- AQP1 (aquaporin 1 (Colton blood group))
- ARHGEF3 (Rho guanine nucleotide exchange factor 3)
- ASRGL1 (asparaginase and isoaspartyl peptidase 1)
- ATP6V1E1 (ATPase H+ transporting V1 subunit E1)
- ATXN10 (ataxin 10)
- AURKA (aurora kinase A)
- BDH2 (3-hydroxybutyrate dehydrogenase 2)
- BSPRY (B-box and SPRY domain containing)
- CAPZA2 (capping actin protein of muscle Z-line subunit alpha 2)
- CCDC25 (coiled-coil domain containing 25)
- CCHCR1 (coiled-coil alpha-helical rod protein 1)
- CCL25 (C-C motif chemokine ligand 25)
- CD84 (CD84 molecule)
- CDC40 (cell division cycle 40)
- CDH3 (cadherin 3)
- CDK10 (cyclin dependent kinase 10)
- CENPC (centromere protein C)
- CHIT1 (chitinase 1)
- CLN3 (CLN3 lysosomal/endosomal transmembrane protein, battenin)
- CNGB3 (cyclic nucleotide gated channel subunit beta 3)
- COPZ2 (coat protein complex I subunit zeta 2)
- DCUN1D4 (defective in cullin neddylation 1 domain containing 4)
- DICER1 (dicer 1, ribonuclease III)
- DNAI2 (dynein axonemal intermediate chain 2)
- DVL1 (dishevelled segment polarity protein 1)
- ECEL1 (endothelin converting enzyme like 1)
- EML3 (EMAP like 3)
- FAM131B (family with sequence similarity 131 member B)
- FBXO24 (F-box protein 24)
- FNBP1 (formin binding protein 1)
- GNRHR (gonadotropin releasing hormone receptor)
- GPC1 (glypican 1)
- GYG2 (glycogenin 2)
- HACD3 (3-hydroxyacyl-CoA dehydratase 3)
- HADHA (hydroxyacyl-CoA dehydrogenase trifunctional multienzyme complex subunit alpha)
- HDGFL3 (HDGF like 3)
- HEBP1 (heme binding protein 1)
- HGD (homogentisate 1,2-dioxygenase)
- HLF (HLF transcription factor, PAR bZIP family member)
- HLTF (helicase like transcription factor)
- HNF4G (hepatocyte nuclear factor 4 gamma)
- HSP90B1 (heat shock protein 90 beta family member 1)
- HSPH1 (heat shock protein family H (Hsp110) member 1)
- HTR5A (5-hydroxytryptamine receptor 5A)
- IGHM (immunoglobulin heavy constant mu)
- INF2 (inverted formin 2)
- ING1 (inhibitor of growth family member 1)
- INVS (inversin)
- KERA (keratocan)
- KIFC3 (kinesin family member C3)
- LAMB4 (laminin subunit beta 4)
- LAP3 (leucine aminopeptidase 3)
- LCN2 (lipocalin 2)
- LOXL1 (lysyl oxidase like 1)
- LRRC14 (leucine rich repeat containing 14)
- MELK (maternal embryonic leucine zipper kinase)
- MPC2 (mitochondrial pyruvate carrier 2)
- MVB12B (multivesicular body subunit 12B)
- NREP (neuronal regeneration related protein)
- PDIA3 (protein disulfide isomerase family A member 3)
- PHGDH (phosphoglycerate dehydrogenase)
- PNMA2 (PNMA family member 2)
- POLD4 (DNA polymerase delta 4, accessory subunit)
- POLG2 (DNA polymerase gamma 2, accessory subunit)
- PTK2B (protein tyrosine kinase 2 beta)
- RFPL2 (ret finger protein like 2)
- RITA1 (RBPJ interacting and tubulin associated 1)
- RNF34 (ring finger protein 34)
- RRP1B (ribosomal RNA processing 1B)
- SH3BP5 (SH3 domain binding protein 5)
- SLC27A3 (solute carrier family 27 member 3)
- STIMATE (STIM activating enhancer)
- SYNGR3 (synaptogyrin 3)
- TADA3 (transcriptional adaptor 3)
- UBE2C (ubiquitin conjugating enzyme E2 C)
- UBE3B (ubiquitin protein ligase E3B)
- UTP14A (UTP14A small subunit processome component)
- WWOX (WW domain containing oxidoreductase)
- XYLB (xylulokinase)
- ZNF586 (zinc finger protein 586)

Down-regulated or lower (75):
IQCH, ZNF79, DAXX, ADCK2, SPAG7, DTNB, PPID, ZNHIT3, LDAH, DDX27, CHN2, PVALB, CLINT1, DENR, ADAMTS7, TMEM230, ZNHIT2, TUBB6, HPCAL4, BHLHE40, BZW1, LINC01565, SATB1, EPB41L1, PCM1,
API5, NRIP3, HBS1L, ZNHIT6, ANK2, COPS7B, ZNF783, CGREF1, ATF4, FUT9, EYA2, CNTLN, KIR3DX1, ASGR1, ENPP1, CADM4, CPNE6, ZNF787, AMDHD2, CD164, TALDO1, HTR3A, HSPA1A, CDK1, ZYX,
EGFR, CCDC40, PTPN13, ADAR, CARD10, FAIM, CACNA1I, SMYD3, APRT, ADK, ACRV1, CTSE, ATP2B1, CDC14B, CTTN, COPS8, MTCL1, GFPT1, CHRNG, PVR, ARHGEF17, ETF1, PIERCE1, EPS15L1, DNAH3
